# CPC003 PC3 24H-c-1-10.0

Organism: Homo sapiens
Source: Enrichr library LINCS L1000 Chem Pert
Set type: genes differentially expressed after treatment with a drug or compound
Resource: https://clue.io/

Up-regulated or higher (8):
SND1-IT1, NRXN2, ALDOA, CLEC1B, ETHE1, PIK3R3, CAPN6, CEBPZ

Down-regulated or lower (13):
ARFIP2 ARHGAP35 ARHGEF18 ATP9A CAPN10 CCT8L2 CD7 CPS1-IT1 CYP2A7 DCPS DHRS2 EN1 TOR1A
